Gene list: BRD-K46715415
Species: Homo sapiens
Database: Harmonizome dataset LINCS L1000 CMAP Chemical Perturbation Consensus Signatures
Set type: small molecule perturbation
Association: gene-small molecule associations by differential expression of gene following small molecule perturbation
Measurement: gene expression by L1000 assay

Increased expression (215):
ZBTB43 ELMO1 PLEKHM1 WIPI1 NMNAT2 FOXO4 RNF19B PLEKHO2 RAP1GAP HYOU1 HIVEP2 CREB3L2 KLHL24 ASAH1 SPATA2L PTPRE NPC1 TIAM1 RNMT CNPPD1 PELI2 CBLB DNAJC6 HDAC5 KIF3C
WHRN GLA GPM6B TSC22D3 SLC9A6 RGL1 RETREG2 SAT1 GAS7 CLCN6 PTPN1 ATG2A TMEM41B PRDM2 DCP1A TRIB1 INSR BAMBI RIMS3 TIPARP RAB6B KIF1B CELF2 STX3 IRF4
USP20 NFIL3 RRAGC PALM MAN1A1 SGPL1 DYRK3 PAK3 SERINC3 RYBP MANF SIK1 CRY2 ATF3 SPSB1 ATP6V0A1 TOB2 CYFIP2 CALCOCO1 ZNF506 MAFB SARAF MBNL2 SLC24A3 RND1
RAI2 NFAT5 NR4A3 MKNK2 NRIP1 BACH2 IL33R NNAT GOT1 DUSP8 GULP1 TSPYL2 OSBP BIN3 RALGPS1 C2CD2L SNAP91 JMJD1C MAST3 PPP2R2A RNF103 ITIH5 TNFAIP3 MNT KLHL26
UBAP1 PTGER4 ATP2B1 FKBP1B TRIM8 A2M NEU1 SLC1A4 COQ8A HECTD4 MAP4 FBXO2 WDR47 SPINT1 AMPH ERP44 PHYHIP HBP1 DYNC1H1 RUNX1 FGF13 GOLGB1 SCN3B FEM1C PRKCZ
TMCC2 MARCHF2 CLCN3 TPPP NDEL1 HECA CDKN2D ENTPD4 UGDH BLK SLC30A1 SPAG9 EIF2AK3 NRDC BRAF THBD ASS1 VAMP2 KLHL2 CDK19 VWA5A HLA-A SEPTIN6 SVEP1 SEL1L
DUSP5 MARK4 IQSEC1 F13A1 PER2 GNG7 BNIP3L RALA AGTPBP1 TNFAIP6 RUNDC3A FZD4 UNC13A TBPL1 ABCA5 KCNAB2 DNAJC3 SYT1 CILP MTUS1 FOXO1 CRISPLD2 TRAF6 PAMR1 ATP8A1
AIFM1 ZNF222 PPP1R15A MAN2B2 KDM5A KIF5A PLEKHB2 KCNS3 GSK3B MLEC CCNG2 WBP2 PEBP1 PTPN6 IGF1 PLPPR4 HSF2 RUNDC3B KLF9 ATP6V1B2 CYB5R1 NKRF HERPUD1 CCDC28A RPL9
FBXO46 YPEL5 SYF2 JAG1 TAOK3 RAPGEF2 SYT11 CHD7 WDR44 PLA2G15 TRIM62 P2RX1 SETD3 MAFF NR4A1

Decreased expression (419):
SPDL1 ICE2 ASCL2 DOT1L CTAGE11P SLC4A10 FAM86C1P PDC FAM13C PTPRJ HEMK2 SRSF7 PDE6H DLK2 CDY1 AGBL3 GEMIN4 H4C7 COL19A1 HTR7P1 MAGEC3 USP49 HTR1D FGF5 VHL
RAB9BP1 ZNF391 VENTXP1 CFAP68 CCAR2 MRPS18B CDCA3 PAX4 PTTG2 SLC8A1 MTMR7 PITX1 NPBWR2 ZNF41 TNP2 TEX12 KCNJ10 ANP32A OR10H2 TBX5 RPE65 DUSP21 TACR1 MRM2 PKD2L2
ADRA1B USH2A RPS6KA6 MSH4 COMT ZNF674 MTRF1L PRR16 PDE6C ZNF80 MRPS14 ZNF471 SLC25A42 IL12B POU1F1 EHMT1 HRH4 IPO8 SCN7A RAD23B ZNF613 ZNF407 POU4F3 SEC14L3 SERBP1
CLSPN DYNLT1 FOXC2 PIDD1 TNNI3K SSTR1 GRIK3 CRYBA1 CBX8 ZNF780B COL8A1 LGALS13 A4GNT KLHL12 FOXB1 NIF3L1 HOXB8 TLL1 SRSF3 GSC2 TMEM177 CLCA3P POLA2 PLEKHA2 SYNC
IFNA8 RAD54B PITPNM3 NPHP1 ZBTB33 RFX7 CDC7 IGFBP3 LLPH HS3ST3B1 DDX19A GTF2H4 KCNC4 FBXO4 GNGT1 BUB1B CADM4 PAPOLB CABP2 LPA MAGIX ELOA2 H2BC17 EXO5 LRRTM4
NAGLU GARNL3 MLLT1 TSPAN2 FASTKD1 OMP GRTP1 TRPC5 METTL16 WDHD1 DDX51 HEXA-AS1 BMPR1B TRMT2A ZNF692 ZNF343 UCP1 ADGB ZNF81 SDHC HEATR3 STAMBPL1 USP27X KIF18B DEK
TRMT13 FBXO24 MTNAP1 TP73 ZNF205-AS1 OAZ3 KCNH1 APOBEC3C SMG7-AS1 SH2D4A PCDH11X CAMK1G IFNA1 MLNR HOXB9 PRKD3 KRTAP9-9 PIK3R2 FRMD8 MTSS2 TPTE PRICKLE3 RABEP1 MCM3AP-AS1 SLC2A4RG
FOXD3 SH3TC2 CST5 FGF22 TRMU ATXN3L TDP1 OR2J3 MYH4 EDN2 POU3F3 HNRNPA3P1 UMPS KRT36 MRPS34 ADRB1 RYK GLRA1 MTERF4 GRID2 GCM2 ZNF750 GLIPR1 RAD51D PSG5
TIA1 MOCS3 RIPPLY3 ZNF239 TRIM14 HAS2 LATS1 RFPL1 ZNF214 FAM120C ZNF141 PDE12 RAD50 GTF2I RNF32 TRIM3 ZNF221 MCHR1 KRT13 GIN1 NOX3 MOS CBLIF MMACHC ANGPT1
LPAL2 H2BC11 OPRM1 TMEM147-AS1 B3GALT1 BPESC1 BMP3 PMS2P4 MUSK CAPZB MRM1 GPR132 PDAP1 GABRR1 MCPH1 KCNV2 MPHOSPH6 MRPS18C PPY2P PHF10 CTPS1 FNTB TUBGCP5 HTR1A AP4E1
PLA2R1 MRPL58 ZFP69B FCGR1A NEUROG2 ADRA1D VAV2 DUS2 EFNA2 PCDHGA1 LRRC75B EDDM3B GPR25 THNSL1 MRPL35 H4C1 SMR3A RAB30 CDH9 ZNF442 NUP160 MUC7 DTYMK IFNA5 GPATCH4
EXT1 SPATA31F2P ARNT2 HSD17B1 DNASE2B PRR7 MAGOHB UTP25 MSX2 TLX3 MUS81 DCTD MAPKAP1 COQ6 ZNF234 TRA2B SLC25A10 RANBP1 FAM135A KNL1 CNTN5 PPP1R14B F2RL3 DHFRP3 ALKBH4
TECTA PLA2G5 MIS18A SOX14 KAT2A FKBP10 SNRPD3 SBSPON ANKRD36BP2 VENTX SPO11 HERC2P3 WNT5B ETV2 UBE2I PBOV1 TRPM2 PAQR5 H3C1 BANF1 OR2W1 PGPEP1 WNT3 FAM149B1 NMT1
GUCY2D ANTKMT PLEKHH3 IPO9 ATP8B3 MTX2 FOXL1 EXOSC4 AP4M1 PTH PREX2 LBX1 RRS1 TTC4 SMR3B DNAJC17 EN1 KREMEN2 NDST1 SEMA7A HSF2BP GLOD4 ATXN10 VANGL1 FGF8
EPN3 RNASEH2A MAGEB1 MPDU1 ALDH1B1 TSR1 ZNF460 NXPH3 MKS1 LINC00939 PSMB6 ATP4B PAX9 DEPDC1 DCLRE1A RS1 ZNHIT2 HAUS4 NUP62CL DHODH PRORP GBE1 CYREN FOXN1 CAVIN1
LRRC14 MAP3K7CL KCNE1 TMA16 P2RX6 RFX1 MRPL9 LRRC37A4P RAD51B SUV39H2 MSL1 PPP1R17 TMED1 RAD23A BAG2 RRP7A JADE2 RHBDL1 HIGD2A CNGA1 FOXE3 PRDM9 DGKE HBE1 TAF7L
FOXD2 CLCN2 C17orf75 FAAP100 RBMY2FP TRIP13 PSRC1 RXFP3 TNIP3 PYGO1 PLK1 APOL5 CDKN2AIP JPH2 PSMB2 POU2F3 KIFC1 KRTAP1-3 USP10
